# Venlafaxine-320 mg/kg in Water-Rat-Kidney-5d

Organism: Rattus norvegicus
Source: Enrichr library DrugMatrix
Set type: genes differentially expressed in rat or human cells and tissues after a compound
Resource: https://ntp.niehs.nih.gov/drugmatrix/

Up-regulated or higher (314):
Adhfe1, Prpsap2, Mat2b, Stx7, Acss2, Fbxo21, Ube2l3, Papss1, Tnfrsf12a, Ciapin1, Wdr83os, Cryz, Tmem252, Plac8, Scn4a, Ubl3, Abtb2, Fh, Cyp2e1, Hal, Nlgn2, Atp6ap2, Arl2bp, Ccdc47, Vps51,
Nus1, Psmd2, Rbm8a, Mmp2, Abhd14b, Ywhah, Agrn, Slc7a12, Phb2, Ceacam9, Mtmr6, Tmlhe, Aifm1, S100b, Calm3, Canx, Slc27a2, Pecr, Anapc2, Gstt3, Slc7a7, Inhbe, Rhot1, Fbxw5, Gpha2,
LOC120102456, LOC690109, UGT1A6, Plekhb2, Chst10, Akap4, Stard7, Sdhd, Nedd4l, Rai14, Glod5, Cyb5a, Sdcbp, C1qbp, Dstn, Degs1, Sfr1, Etf1, Fam98c, Rab6a, Snx5, Sult1c2a, Tacr1, Hmgn1, Hbs1l,
Smad4, Adora3, Gatm, Nptxr, Larp4b, Pck1, Clcn1, Rnps1, Rrp7a, Cyp1a1, Aadat, Ankrd13c, Mgat3, Cib1, Ptpn11, Plekha1, Perp, Dync1i2, Gclc, Uso1, Gclm, Atp5f1a, Map2k1, Tln2, Mgst1,
Ube2z, Coprs, Odc1, Pgam1, Dst, Pan3, Smpd1, LOC302085, Arid2, Acox1, Atp5mc3, Micos10, Ak4, Slc38a3, Pnp, Unc5a, Wls, Prkar2a, Slc22a2, Sptbn1, Lrpap1, Hmga2, Cert1, Sec11a, Pi4ka,
Fbxw11, Gstp1, Tpm4, Cltc, Pabir1, Zfand6, Chd7, Dhtkd1, Rmnd5a, Muc17, Tns1, Smagp, Nit1, Bkgd, Prkd3, Pgap6, Txnip, Dusp7, Tmem50b, Coa5, Copa, Uba2, Ubqln1, Cmpk1, Camta2,
Tcp1, Ctdsp1, Anp32e, Wdr1, Clpx, Hnrnpf, Cux1-ps1, Fmo1, Hnrnpa1, Pgrmc1, Bzw1, Pyroxd2, Sap30bp, Dcph1, Tnfrsf9, Dio1, Smim14, Rhoa, Dusp2, Arl8b, Cth, Ndrg1, Abhd17c, Atf6b, Vamp2,
Jade1, Gga3, Epcam, Umod, Cdh1, Akr7a3, Pcbp1, Ltbp4, Clp1, Cyp51, Terf2ip, Pmvk, Etnk1, Rraga, Serp1, Rdh10, Slc6a18, Sypl1, Emc6, Rb1, Dab2ip, Hibadh, LOC103690178, Marchf6, Arf4,
Rfk, Stmp1, Gk, Nme1, Sf3b2, Hrk, Fhl1, Ube2b, Rnf10, Ppp2cb, Hypk, Bcap31, Ggh, Emc10, Barhl1, Cstb, Ammecr1l, Amfr, Cp, Mgat1, Psat1, Atp6v0e2, Wbp2, Hnmt, Cfl1,
Slc3a1, Daam1, Mrfap1, Rnf19a, HIST1H4B, Ivns1abp, Ddx27, Rad23b, Bri3, Mif, Sumo3, Fth1, Dpp4, Ugdh, Kiaa1191, Chmp5, Aldh6a1, Fkbp5, Cpeb4, Timcc, Slk, Rock2, Srrm2, Ermp1, Slc12a2,
Prph2, Prr3, Ybx3, Mgp, Stat3, Adh1c, Atad1, Septin4, Lage3, Ppp2ca, Adss2, Taldo1, Chd1l, Ctsl, Comt, Plpp5, Tmem147, Hoxa1, Tspan3, Minpp1, Pnpla2, Selenop, Smad5, Cdk19, Thada,
Kcna2, Popdc2, Cisd1, Myo9a, Il2rb, Prph, Atp6v1a, Ezr, Notch2, Manba, Lsm14a, Rtl8a, RT1-Da, Atp1b3, Snx3, Olr1, Rere, Sec31a, Tubb4b, Rnf5, Sorbs1, Igsf11, Ephx2, Npm1, LOC685548,
Cep120, Cpt1a, Tnfsf12, Nr0b2, Srsf5, Mllt6, Rida, Dusp3, Macir, Tollip, Eef1b2, Emc3, Eif4g2, Mbtps1

Down-regulated or lower (286):
Selenof, Crym, Anapc11, Nfe2l2, Atp1b1, Mrpl15, Rps19, Rpl32, Araf, Churc1, Itm2c, Rbis, Krt7, Tgoln2, Mpc1, Ybx1, Tmed9, Rps11, Ndufv2, Zfp36l1, Atp6v1f, Hspe1, Acat1, Rps10, Pank4,
Coro1b, G0s2, Dnajc15, Mrpl27, Prdx2, Psmb3, Fmc1, Rpl10a, Atp5mf, Jun, Cltrn, Hao2, Pfdn1, Lyz2, Rps17, Lamp2, Mrpl53, Cd63, Slc25a25, Ctsh, Ccl2, Son, Ldhb, Lamp1, Atp5mc2,
Psme1, Plpp3, Sat2, Gchfr, Bola1, Psma4, Fahd2a, Nnt, Hexa, Mrps33, Dgkg, Ren, Hspa5, Ibsp, Tmem256, Hoga1, Mxd4, Cops6, Pdia3, Uqcrc2, Fxyd2, S100a16, Mrpl45, Pdcd6ip, Lias,
Rpl21, Btf3, Grpel1, Mrpl28, Zfp36, Naxe, Camk2n1, Rnaset2, Espn, Dus1l, Slc22a1, Mtarc2, RGD1565157, Gsta3, Hspa8, Pcca, Ehd1, Dcxr, Cops9, Prodh2, RGD1564906, Ran, Tmem223, Rpl35a, Rps6,
Csde1, Use1, Psmb7, Khk, Enpep, Eef2, Acot9, Bckdhb, Atp5f1d, Papola, Mdh2, Rnf7, Cxxc5, Gadd45a, Grhpr, Pop5, Cops4, Trappc6a, Atp5f1c, Nubp1, Sod1, Psph, Trir, Ilk, Vps25,
Selenow, Tmem50a, Txn1, Src, Akr1a1, Acy1, Cbx6, Rpl12, Zfx, Apoo, Acaa2, Rps15, Flna, Timm10, Gadd45gip1, Gng13, Rap1gap, Pgk1, Uap1l1, Mrps23, Nr1h3, Pmpca, Hprt1, Uqcrh, Rpl23,
Ifrd1, Mcrip2, Arpin, Tmem51, Ndufb11, Fuca1, Nme2, Tceal9, Lrp2, Tuba1b, Nrep, Pdcd2, Irf2bpl, Adamts1, Btg2, Inmt, Ndel1, Depp1, Cuta, Acads, Fn3k, Pgcka1, Stt3b, Samm50, Kmt2b,
Retsat, Acadl, Thnsl2, Pacc1, Tmed7, Iah1, Sar1b, Gpx3, G6pc1, Tbca, Timm13, Pfdn5, Spp2, Fos, Gprc5c, Nedd8, Pts, Camk1, Vps29, Ndufb10, Rps20, Slc25a30, Capn1, RGD1561181, Cycs,
Mpst, Hddc2, Upb1, Pitpnb, Cisd3, Gsta2, Dao, Ndufs7, Slc22a18, Tpt1, Anpep, Klk1b3, Klf6, Lactb2, Psmc2, Ndufb7, Mrpl18, Ncbp1, Atp5mc1, Apcs, S100a4, Pnrc1, Nudt7, Acadvl, Tbc1d10a,
Thap4, Ndufa5, Sub1, Jtb, Cyp4a8, Luc7l2, Ddc, Ldhal1, Polr2f, Cbs, Gal, Fbp1, Cox7b, Ahcy, Rbp1, Ndufs2, Tyrobp, Nsmaf, Atp5pb, Rpl39, Sdf4, Rpl6, Commd6, Tmem97, Calml4,
Tagln2, Dnpep, Chchd3, Urod, Sostdc1, Mrpl9, Wdfy1, Ptcd3, Slc25a10, Fuom, Immt, Macrod1, Defb1, Bsg, Id3, Ndufb8, Rps3a, Pxmp4, Scnm1, Palm2akap2, Ppp1ca, Mrpl11, Agxt2, Ccdc126, Cmbl,
Atp5po, Ndufb5, Apoe, Rpsa, Atp2b1, Babam2, Mpp1, Rpl10, Uqcc2, Nat8f3, Igfbp5
